# Expression In Cortex Of 5 Mon R6/2 HD Mice GSE26317

Organism: Mus musculus
Source: Enrichr library HDSigDB Mouse 2021
Set type: gene signatures collected for Huntington's disease research
Resource: https://www.hdinhd.org/

Genes (571):
Ppm1g, Ccar1, P3h3, Il17rd, Camk2a, F3, Fgf9, Per1, Dio3, Rgs16, Slc7a10, Hrh3, Camkk2, Arap2, Fam53b, Izumo1r, Entpd2, Sgk3, Smpdl3a, Fam107a, Scrt1, Adora1, Rspo3, Kcnh3, Myh3,
Nat8f6, Ddah1, Pmm2, Ddit4l, Foxf1, Pde7b, Fjx1, Dtx3l, Rasl10a, Rab32, Mgll, Csnk1d, Adcy3, Rnf14, Rpl3l, Cbs, Lpcat4, Sfmbt2, Samd14, Slc38a3, Dmkn, Scara3, Etnppl, Septin3, Atp12a,
Cables1, Pbx1, Emd, Ttc9b, Cd6, Eci1, Slc7a4, Rsad2, Atp13a4, Crhbp, Mtss2, Klhl40, Ankfy1, Wnt8a, Irx3, Snai3, Slc6a15, Wrnip1, Grin2c, Usp11, Stat1, Ephx2, Fbl, Usp2, Scart1,
Celsr2, Fhl2, Fgfrl1, Top2a, Slc9a9, Eif2ak2, Gpr153, Abcb9, Dbp, Slc23a3, Kcnk13, Nlk, Jph4, Mt3, Hsd11b1, Cd200, Glra2, Faf1, Syt12, Cbx8, Cyp11a1, Lrp4, En2, Zhx2, Plk5,
Zmynd8, Tmem97, Slc4a4, Slc16a6, Aldh1l1, Dab1, Hexim1, Efcab6, Ifitm1, Hoxc6, Samd9l, Tnfaip8, Kif1a, Acot1, Luzp2, Necab3, Shisa4, Dnah1, Tnnc1, Slc17a7, Prpsap1, Metrn, Vstm2a, Acot11, Fxyd5,
Acsf2, Hoxb5, Sec61a2, Meis1, Lgi4, Bmpr1b, Mtf1, Tmem176b, Ing2, Ebna1bp2, Ext1, Pla2g7, Mfge8, Shox2, Zzz3, Phyhip, Prss3l, Copg1, Cartpt, Lgals3, Otop2, Lrig1, Amhr2, Erf, Rtn4r,
Cwh43, Nif3l1, Cr1l, Dcxr, Mid1ip1, Ntsr2, Kcnk4, Yjefn3, Reep6, Peli3, Prickle3, Pcsk6, Fads2, Obscn, Ramp1, Fads1, Hes5, Tril, Mau2, Ucp3, Hjv, Lfng, Trmt2b, Lypd6, Krtap1-4,
Fermt2, Crip2, Rbfox2, Pdlim7, Atp2a2, Adcy9, Tpcn1, Slc6a11, Zbtb7c, Ifit3, Tmem132d, Spag5, Lgals8, Vax2, Sytl1, Ccdc3, Igf2bp3, Plcd1, Dkkl1, Cxcl14, Hsp90ab1, Eva1a, Otof, Mapk12, Hoxb2,
Tesc, Jdp2, Gstm2, Tnnt1, Ctdsp1, Siral2, Armc9, Kcnk3, Tbc1d8, Ttyh1, Zfyve21, Cpne5, Grn, Tubb2b, Trak2, Glul, Tal1, Sftpc, Esrrb, Bax, Ift27, Prr11, Cux1, Asrgl1, Mas1,
Hmces, Pvalb, Cplx2, Apoe, Fst, Farp1, Fam181b, Catsperz, Bdh2, Acta1, Timp4, Thrsp, Atp1b2, Ddx17, Inf2, Rgs11, Cldn10, Bhlhe40, Pdyn, Fshr, Mslnl, Jsrp1, Scrn1, Gldc, Scube1,
Gabrd, Tnfsf13, Pafah1b3, Smoc1, Arpp21, Arc, Grik5, Maneal, Mok, Map1b, Nim1k, Gale, Chrna5, Nrgn, Hoxb13, Zmpste24, Lynx1, Asl, Nrarp, Crebbp, Retsat, Mapk4, Hoxa7, Uqcc1, Irx5,
Elfn1, Prdm2, Lypla1, Cc2d1a, Clcn2, Cdk5, Gpx8, Tmc7, Plekha2, Plekho2, Rnf144a, Pygb, Wrap73, Atf2, Tspan17, Mrps31, Zfx, Abca7, Stk32c, Nupr1, Tufm, Fhl1, Sec14l1, Ndp, Crybb3,
Rfc3, Fyn, Cdc42ep4, Dazap2, Trpm2, Tlcd4, N4bp3, Atp2a1, Swt1, Stard8, Tafa1, Aldoc, Avpi1, Tmem47, Psip1, Susd2, Tlnrd1, Mmel1, Xpa, Ppp1r3c, Fam184b, Itch, Il18, Tspan11, Slc1a3,
Zc3hav1, Tyro3, Neu2, Ryr1, Epor, Alox12b, Lin7b, Agmat, Snorc, Kiss1, Ppp1r1b, Rab9b, Ifitm2, Hey1, Stac2, Ctxn1, Cbr3, Slc35a5, Slc27a1, Dnai1, Cap1, Neu3, Pacsin3, Sema4a, Cpne6,
Pdgfb, Gpt, Apod, Gad1, Cemip2, Myl4, Gpr37l1, Prmt8, Baalc, Hpgd, Pdlim1, Chrd, Cacna1h, Acin1, Ccdc126, Atp6ap2, Gfpt2, Pygm, Pkd2, Capsl, N4bp2l1, Cryba2, Prss22, Dio2, Eepd1,
Kcnab3, Stk17b, Slc5a3, Tacc1, Mei1, Mmd2, Fam78a, Armc8, Sfrp1, St3gal4, Lemd1, Vps51, Sst, Dync1i1, Them6, Sec14l2, Mvd, Tsacc, Tpbg, Onecut2, Socs3, F2r, Man1c1, Clmn, Etv1,
Dmrt3, Npy, Rhpn1, Tmco6, Adgrb1, Dgka, Cdkn2b, Plxdc1, Itpka, Cdk16, Ttc3, Pgam2, Nrn1l, Tmem229a, Pds5b, Rhoj, Inpp1, Msx1, Bst2, Nrn1, Cacna2d3, Smpdl3b, Stard7, Nkain4, Dnajc12,
Tst, Clcc1, Mthfd1l, Kctd1, Hhatl, Kcnip2, Sox21, Slc35e3, Hira, Kcnn1, Gdpd5, Pcsk2, Lzts3, Pbx2, Ercc3, Rph3a, Swap70, Fbxw7, Mecp2, Gprasp2, Dgkz, Cd274, Acaa2, Dct, Wfdc3,
Acat2, Tnfrsf25, Polr1a, Slc1a2, Mlst8, Arhgef19, Palld, Twist1, Marcks, Hdac1, Itprid1, Wfs1, Abhd3, Ppil1, Hoxd9, Tlcd1, Fam20a, Ddx46, Chrm3, Mmp17, Erfe, Nae1, Clec11a, Nsdhl, Nln,
Rgcc, Cox6a2, Psd2, Acss1, Slc24a4, Gbp2b, Kcnj16, Myo1b, Slc39a10, Prdx6, Stmn2, Hs3st3a1, Nr1d1, Cdyl, Kif1b, Drd4, Mindy1, Nfya, Nat8l, Arx, Syne4, Cabp1, Strip1, Gp1bb, Kcnc1,
Kash5, Igfbp4, Inppl1, Epha5, Lyzl4, Gja1, Slco1c1, Iah1, Wnt7b, Lsp1, Gucy1a1, Axl, Adam23, Rit2, Phkg1, Paqr7, Acot7, Grin1, Ggt1, Plpp3, Bace2, Gng4, Lix1, Fkbp14, Rnf213,
Drc3, Rem2, Efhd1, Stard4, Vamp1, Flot1, Bmi1, Rpe, Ssbp3, Lingo1, Cmtm5, Bmp1, Akt2, Tuba8, Rassf2, Ube2e3, Me3, Prss23, Il33, Mxra7, Myh2, Arfip2, Fancd2, Dhcr7, Barx1,
Aldh6a1, Selenbp1, Fgfr3, Usp18, Tpm3, Bcan, Prkcb, Gpr83, Dlgap2, Ak8, Atp1a2, Pcsk9, Echdc2, Irf9, Hoxd8, Zc3hc1, Dlx2, Kri1, Tmem91, Rgmb, Nqo1

Study: GSE26317
